# PRKCD

Organism: Homo sapiens
Source: Harmonizome dataset LINCS L1000 CMAP CRISPR Knockout Consensus Signatures
Set type: gene perturbation
Association: gene-gene associations by differential expression of gene A following perturbation of gene B
Measurement: gene expression by L1000 assay

protein kinase C, delta. Protein kinase C (PKC) is a family of serine- and threonine-specific protein kinases that can be activated by calcium and the second messenger diacylglycerol. PKC family members phosphorylate a wide variety of protein targets and are known to be involved in diverse cellular signaling pathways. PKC family members also serve as major receptors for phorbol esters, a class of tumor promoters. Each member of the PKC family has a specific expression profile and is believed to play distinct roles in cells. The protein encoded by this gene is one of the PKC family members. Studies both in human and mice demonstrate that this kinase is involved in B cell signaling and in the regulation of growth, apoptosis, and differentiation of a variety of cell types. Alternatively spliced transcript variants encoding the same protein have been observed. [provided by RefSeq, Jul 2008] (NCBI Entrez Gene Database, 5580)

Increased expression (249):
TUBB2A, AOC1, CA2, TUBB6, TIMM22, CRYAB, CHAC1, TFPI2, CA12, AK4, GABRP, CALB1, SERPINB2, PITX3, STC2, BCL2A1, SALL1, SLC7A5, TFF1, LEFTY1, CDH1, S100A10, GREB1, FABP7, CXCL8,
CAMK2N1, DEFB1, PDZK1IP1, COG7, KLK11, ATF3, IGFBP2, LCN2, RNF167, CSRP2, RAD23B, RCAN1, KRT19, TACSTD2, BTG1, PROM1, ASNS, HSPA1A, ARG1, SLC25A13, TARP, IL1R2, CDKN1A, MPO, ACTN1,
BLNK, RUBCNL, MT1X, SLC4A4, GDF15, RHCG, P3H2, KLK10, SLC2A3, SCGB2A1, CRYBG1, BPGM, AMMECR1, VNN1, TNFAIP3, PLBD1, OCRL, CSTA, GUCY2C, MAP1LC3B, MT1F, KRT15, HSPA2, PRR13, FOSL2,
HGD, UPP1, CNOT4, BIRC3, EGR1, CLEC11A, MAP4K4, SLC2A1, DDIT4, TUFT1, CCL20, ATP6V1D, PLCB1, ASS1, FOXG1, ADM, CDH16, DNAJC7, AMIGO2, ETS1, PTP4A1, PRAME, DENND1B, HSPB1, KLK13,
TCL1A, TCN1, HSD11B2, IER5, HMOX1, TPBG, HTRA1, H2BC5, OGA, RRAGD, MT1G, MMP9, CORO1A, ALDOB, RND3, SLC3A1, GLDC, PENK, PDZK1, H2AC6, KLF6, ZBTB10, RGS10, HOMER1, DIRAS3,
RRAS2, SLC4A1, CLTB, IER3, MCL1, ALDH8A1, CHFR, PRPF4, FOXL2, TUBB2B, FOS, TFF3, GPM6B, PAPSS2, MS4A1, TOX, FTH1, S100A14, MICB, MAOB, UGCG, MDK, DDIT3, GRN, HSPH1,
TRAF4, MMP8, RPS26, CRABP2, CTSD, GJA1, SLC5A6, IFRD1, RAB11FIP1, CEACAM8, C1orf54, NLRP2, ZNF432, EZR, ISG20, GADD45A, PPP1R15A, CXCL5, EYA2, ITM2C, YPEL5, HERPUD1, GPR137B, COTL1, ABCG2,
CEBPG, GADD45B, NRCAM, GALNT12, MBOAT7, HILPDA, ZMAT3, IL2RG, GM2A, CLDN8, CNN1, TTC39A, SPIB, MMP12, EHD1, FCGBP, PEG3, TPM2, EDN1, IGFBP5, ACOT7, TIPARP, FGFR1, DNAJB1, ALAS2,
CYBA, LBH, TP53I3, MKNK2, CXCL3, LCP1, ZYX, CHP1, VAV3, NRIP3, RAB29, RBM34, ECM1, MT1HL1, RIPK2, ALCAM, FGF2, LCK, CRABP1, ACTG2, TFPT, AP1G1, IL1RN, CITED2, VEGFA,
SLC6A8, EMX2, ZFYVE9, RASGRP1, DPYS, CROT, ARMCX6, ERAP2, LITAF, CREB3L1, HOXB7, NUP58, FCN1, ABHD4, NUDT4, SLC12A1, PHLDA1, SLC2A5, JARID2, DHRS2, IGFBP4, RNF125, QPCT, ALDH7A1

Decreased expression (249):
TIMP3, CXCL14, FABP4, PMP22, CFB, ASPN, TM4SF1, C3, RGS5, ID1, S100A2, COL11A1, ANOS1, AHR, COL10A1, AKR1C1, LIMCH1, CD320, AKR1C2, FASN, CLIC5, LUM, TNFSF10, ADGRF5, RNASE1,
ETS2, CLEC2B, COMP, CD93, PLXNC1, CXCL10, ELK3, LRRC15, CEL, CILP, SLIT2, CFH, NINJ2, SLC29A1, CD163, NNMT, ADIPOQ, SEPTIN10, RIN2, HLA-DRA, DNAJA3, MAP7, SEMA3C, RAPSN, KIF5B,
BGN, SPRY1, FBN1, ACSL5, FCGR2A, IFRD2, DCN, F13A1, SERPINF1, FBLN1, RTN1, CCDC92, PRRX1, ADH1B, PDGFRL, SNAP25, ITGBL1, FIS1, PPARG, OAS1, SELENOP, FZD10, MSLN, RCAN2, CCP110,
CXCL9, A2M, ZMIZ1, MPZL2, CDK2AP1, PRDX2, DOCK9, OPHN1, DPYSL3, SCD5, PLSCR4, SFRP4, AKR1C3, CBX1, FRZB, RAPGEF5, FZD6, GIMAP6, ITPR3, MXRA5, HAT1, COL15A1, MTA1, SOX11, ABHD3,
PLXNB1, ADIRF, CPB1, CLU, MGP, NKTR, TCF4, LMO3, TPSAB1, CTSK, GPX2, MS4A6A, TLE2, SUB1, TLR4, CP, PER3, PIP, FBLN2, APOLD1, KIF14, ELN, MANSC1, DUSP7, OMD,
PLIN1, MN1, PCLAF, TBC1D9, PRKCD, OAS3, CLGN, IFT81, BMI1, TWIST1, TNS2, SPARC, RTN2, PTGIS, NPY1R, MFAP2, DHX30, CCL8, PAFAH1B1, SV2C, PCDH17, SREBF1, COLEC12, AQP1, FCGR2B,
NTRK2, HOOK2, COL5A1, LAMA4, HNRNPA3, PIGB, ASPH, P4HTM, GNG11, APLNR, PAQR4, ATP9A, MS4A4A, CCL21, DPM3, ACAT1, GAS1, PDGFRB, PLD3, FYN, SCD, SLCO3A1, CTBP1, PPL, RPS6KA5,
C1QA, RDX, NUMA1, CLEC3B, MGST2, FUT8, MFAP4, CD36, FADS1, RPA3, VWF, TNS3, ARHGEF40, CD44, XAF1, KIF1B, CPE, NDUFAF3, KCNJ2, WDR6, TNFAIP6, SPARCL1, SERPINI1, CXCL11, DHCR7,
DAAM2, ITPRID2, IFI44L, GRIA2, RGS1, NID1, UCKL1, SLCO2B1, DKK2, PTPRM, HMGCS1, ADGRG2, SNAI2, PTP4A2, CD74, FILIP1L, PTPRN2, S100A4, PBX1, INSIG1, JCHAIN, BST2, NELL2, CBX3, PLN,
BRD3, GLT8D2, COL3A1, EGFL6, ECM2, RET, RSAD2, LZTFL1, CYP2B6, OLFML2B, ENPP1, LRP8, MFAP5, GATA2, CYBRD1, BICC1, KAZN, GGH, PCMTD2, MSANTD2, MTUS1, SLC26A2, GOLGA8A, OLFML2A

Link: https://ncbi.nlm.nih.gov/gene/5580
